# CRCGN012_HEPG2_24H:G17

Organism: Homo sapiens
Source: Harmonizome dataset Carcinogenome Chemical Perturbation Carcinogenicity Signatures
Set type: small molecule perturbation
Association: gene-small molecule perturbation associations by differential expression of gene following small molecule perturbation
Measurement: gene expression by L1000 assay

withaferin-a 1.25 um perturbation at 24 h in HEPG2 (Carcinogenome)

Increased expression (94):
UBQLN2, ABHD4, TXNRD1, HMOX1, UGDH, KLHL21, LCN2, H2BC12, FOSL1, SQSTM1, PRR15L, RPP38, NOSIP, TIAM1, NUDT9, HERC6, RPL39L, MLLT11, TEX10, MNAT1, NOTCH1, ATP11B, ABCC5, SMIM40, CIAO3,
KEAP1, ADGRE5, ZW10, CCL2, DNTTIP2, ABCB6, ANXA1, TATDN2, GCLM, CDPF1, TERF2IP, GTF2E2, YTHDF1, TIMP2, SOD1, MCOLN1, ALAS1, CSK, TMEM50A, RPS6KA1, BAG3, CHMP6, HSPA1A, IKBKE, TUBB6,
GADD45A, TBPL1, GSTZ1, TMEM109, MVP, BACE2, GABARAPL1, TBC1D31, CTSL, SFTPB, CTNNAL1, BLCAP, PHKA1, ZNF586, TWF2, PEX11A, PIGB, LRP10, SLC38A6, TIPARP, BIRC2, TXNL4B, MYLK, FRS2, NAP1L2,
SLC36A1, BANP, CLPX, RAD51C, GPATCH8, H2BC21, CBR1, DDHD2, RRAGA, RNASE7, CASK, FECH, CYP4F3, GFOD1, AATF, RIPK4, PIR, SLC35A1, RXYLT1

Decreased expression (63):
MAPK13, IARS2, LDHD, HERPUD1, NT5DC2, PCCB, FIS1, FGFR4, TSPAN4, SLC5A6, TRIB3, COG2, MRPS16, LRPAP1, PGM1, TCEAL4, TMED10, STUB1, HSD17B11, INTS3, OXA1L, NFKBIA, ERBB2, B4GAT1, RPS4Y1,
SLC2A6, GET1, ITFG1, CCNB2, RFNG, HMGCR, TOP2A, GDPD5, GFPT1, NNT, HMGCS1, HMGA2, HYOU1, USP6NL, MRPL16, BCKDK, BNIP3L, VAV3, ACADVL, ICAM1, ILK, RBM15B, NISCH, ALDH7A1, DUSP6,
TIMM9, SSBP2, PHACTR1, TCEAL1, RFTN1, ANKRD10, MMS19, SLC37A4, CD58, ZNF274, STK25, PPP1R16B, B3GNT2
